# GSE185872 0 V 1 METHOTREXATE HUMAN

Organism: Homo sapiens
Source: Enrichr library RummaGEO DrugPerturbations 2025
Set type: genes differentially expressed after treatment with a drug or compound
Resource: https://rummageo.com/

Up-regulated or higher (78):
ABHD12, ABRAXAS2, ACER3, ADIPOQ, ARL5B, B3GNT5, BAG1, BCL3, C1RL, C2CD3, CDV3, CERS2, CFAP61, CLIP1, CLTA, CSNK2B, CTSZ, DDN, DFFA, DNMT1, EGFL7, ELL2, EPAS1, ERRFI1, EYA4,
FAM13B, FAM169A, FBXW11, FUCA2, G0S2, GADD45B, GLIS3, GOLGA7, GPR171, HEBP1, IL12A, LMAN1, MAD1L1, MCFD2, MFSD11, MIA, MXD1, NECAP1, NFIL3, NR5A2, OLFML2B, PITHD1, PKD2L1, PLEKHB2, PNKD,
PRPH2, PSMF1, PTPN22, PYDC5, RAB9A, RALA, RBM11, RBP5, RCAN1, SCYL2, SH2D6, SLC3A2, SPNS1, STK24, SWAP70, TCF7L1, TCN1, TEX261, TGFA, TTC29, TWF1, UBA6, UBE3A, VMA12, VPS37A,
WWC2, YWHAE, ZPR1

Down-regulated or lower (86):
AACS ABCG1 ABCG4 ABI3 ADAMTS10 AFG2A ALDH1B1 AREG ARHGEF4 ARL11 CDH18 CELF4 CLMB CMTM3 COQ2 DEPTOR DPYSL2 DUSP7 ECM2 EPHB2 EPHB6 FAM222A FAR2 FBF1 FLOT2
FNDC10 FNDC8 FOLH1 GGT6 GJD3 GMDS H2AX H2AZ2 H3-3B HGH1 HNF1B HVCN1 IQCK LRRC75B LRRIQ4 MACROD1 MARVELD1 MATN2 MORF4L1 MPRIP MT1H MXD3 MYC NIN NSD2
OAF OIP5 OR10A3 PM20D2 PNPLA7 PNPO POLR1G POLR3B POMGNT2 PTK2 RBM25 RFPL1 RFX5 SGK3 SH2B3 SLC35H1 SLITRK4 SPSB3 SRPRA SRRM3 SSPN SULT1A3 TAB1 TMEM121B TNS1
TP53 TRIM65 TSPAN32 UBALD1 UBALD2 VPS51 WBP1 ZNF362 ZNF385A ZNF627 ZNF722

Study: GSE185872
